Organism: Homo sapiens
Source: CM4AI KOLF21J CRISPRi Gene Perturbation Atlas, Harmonizome

Up-regulated genes (210):
ABCB11, AKR1C2, ALX1, AMDHD1, ANKRD22, ANKRD55, APOBEC4, APOC2, APOL4, ARGFX, ARHGAP36, ASIC3, ATOH1, ATXN7L3B, BCL11B, BLTP3A, BTG4, C10orf90, C17orf113, C5AR2, C9orf152, CABP4, CALCRL, CALHM1, CCDC157,
CCDC166, CD276, CDC25A, CENPH, CERS4, CETN1, CHSY3, CHTOP, CIBAR2, CLEC4D, CLIP3, CNTF, COQ7, CPB2, CSMD3, CSNK2A2, CXCL13, CYP19A1, CYP3A7, DCAF4L1, DDX53, DIPK1C, DPEP1, DRD5, DSPP,
DUOXA1, DYNLRB1, DYNLT3, E2F6, ELK4, FAM186A, FFAR4, FGF10, FSBP, GABRA4, GAGE10, GCM2, GJB3, GLOD5, GNGT2, GOLGA6L4, GOLGA6L6, GPAT2, GPR179, H1-6, HAL, HAS1, HBA2, HGD, HLF,
IFT56, IGFL2, IGLON5, IL1B, IL40, IP6K3, IQCF1, IRAG2, IRF4, IRS2, ITIH4, ITIH6, JPH4, KCNK4, KIAA1755, KLHL41, KRIT1, LMNTD1, LOC122455342, LOC124903317, LOC124906010, LRRC56, LRRC66, LRRC70, LY6K,
MAGED4, MAGED4B, MAGEL2, MANEA, MICOS13, MISP, MSMP, MUC22, NEU4, NEURL2, NKD2, NOTCH2NLR, NPAS1, NPFF, NR1H4, NRBF2, NTN4, ODAD3, ODF1, OOSP3, OR11A1, OR2I1, OR4M2, OTOP2, PCTP,
PDGFRA, PERP, PGC, PIN1, PIP4P2, PMAIP1, PODXL2, PON1, POU4F1, PPA1, PPP1R3A, PRELP, PRH2, PRND, PRR15L, PRR35, PRSS36, PTK6, PTOV1, RAB6C, RASAL3, RAX2, RECQL, RGS16, RHOA,
RIMBP2, SAG, SCN10A, SCRN1, SCRT2, SEMA4F, SERINC4, SERPINE3, SH3RF3, SIGLEC15, SIRPB2, SLC22A6, SLC22A8, SLC38A8, SMAD5, SMIM35, SP100, SPATA31H1, SPEM1, SPRY1, SRD5A2, SSTR3, STRC, STS, SUPT4H1,
TBX1, TBX15, TCF21, TEKTL1, TEP1, TEX35, TEX48, TGM1, THAP8, TICAM1, TKTL1, TMEM176A, TMEM212, TMEM213, TMEM217, TMEM238L, TMIGD2, TMPRSS11F, TNFSF18, TPBGL, TXNL1, UCP1, UCP3, UNC45B, USP26,
VKORC1, VPREB3, VSTM1, VTCN1, VWA3B, WNT2, XIRP2, ZAR1, ZC3H15, ZNF441

Silenced gene: PNRC1
